Organism: Homo sapiens
Source: Harmonizome dataset LINCS L1000 CMAP Signatures of Differentially Expressed Genes for Small Molecules
Set type: small molecule perturbation
Association: gene-small molecule associations by differential expression of gene following small molecule perturbation
Measurement: gene expression by L1000 assay

Increased expression (38):
- 1060P11.3
- AUTS2 (activator of transcription and developmental regulator AUTS2)
- CA12 (carbonic anhydrase 12)
- CD44 (CD44 molecule (IN blood group))
- CDC20 (cell division cycle 20)
- CEACAM6 (CEA cell adhesion molecule 6)
- CLEC2B (C-type lectin domain family 2 member B)
- COL4A6 (collagen type IV alpha 6 chain)
- CRYM (crystallin mu)
- CTSD (cathepsin D)
- DIPK1A (divergent protein kinase domain 1A)
- EDNRA (endothelin receptor type A)
- ENPP1 (ectonucleotide pyrophosphatase/phosphodiesterase 1)
- ESR1 (estrogen receptor 1)
- GNAQ (G protein subunit alpha q)
- GUSBP3 (GUSB pseudogene 3)
- H2BC8 (H2B clustered histone 8)
- HSD17B6 (hydroxysteroid 17-beta dehydrogenase 6)
- INSM1 (INSM transcriptional repressor 1)
- ITGB4 (integrin subunit beta 4)
- KIF14 (kinesin family member 14)
- KIF20A (kinesin family member 20A)
- NVL (nuclear VCP like)
- PDLIM3 (PDZ and LIM domain 3)
- PLA2G4A (phospholipase A2 group IVA)
- PLK1 (polo like kinase 1)
- PLPP1 (phospholipid phosphatase 1)
- PON3 (paraoxonase 3)
- PRTN3 (proteinase 3)
- PSRC1 (proline and serine rich coiled-coil 1)
- PXN (paxillin)
- SMYD3 (SET and MYND domain containing 3)
- SNAI2 (snail family transcriptional repressor 2)
- STC1 (stanniocalcin 1)
- TARP (TCR gamma alternate reading frame protein)
- TMEM158 (transmembrane protein 158)
- TNFRSF21 (TNF receptor superfamily member 21)
- XIST (X inactive specific transcript)

Decreased expression (38):
SCAND1, GOLT1B, RPS4Y1, AKR1B1, PALLD, BST2, GSTM3, CLU, LDHB, ASPH, CDKN1C, EIF5A, TBC1D4, SACS, EIF1AY, TCN1, DDX3Y, MAGEA6, IGFBP3, TAF1D, SFRP1, NTRK2, NQO1, CCN1, PRDX2,
KDM5D, SYNM, PHLDA1, ITGAV, LRP4, GOLGA7, GLS, CXCL12, MAGEA3, CCN2, SMCO4, TNFRSF10B, EGR3

Gene list: BRD-A23723433_-666_NPC_24.0_h_10.0_um
